GPR78 knockdown 96h MCF7
Homo sapiens, Enrichr library L1000 Kinase and GPCR Perturbations

Set type: genes differentially expressed after knockdown, knockout, mutation or overexpression of the named gene
Resource: https://clue.io/

Up-regulated or higher (300):
PROP1, SLC12A4, KPNA6, ROGDI, TPM2, KAT6B, TIMP1, HR44, TIMM44, KIAA1549L, SMAD5-AS1, BTNL2, SREK1, SLC1A7, CCDC40, TMC6, CZIB, CCNC, TGFA, CHRM5, LZTS1, HOXC8, SMURF1, MOB4, GRID2,
GRINA, XCR1, ADAMTS8, COPS2, CCNI, CSTF2, ZNF10, GNAT1, TK2, INSL6, RPP38, RIT2, ATXN3, CYP4A11, TBC1D29P, H2BC21, SETD4, ITGA2, ITGB1, FAM90A1, PIWIL2, FAM3A, RNF17, HIF1A, TIMP3,
KIAA0509, SEMA3A, INTS1, SLC8A1, AJAP1, CLEC1A, TSC1, DGKQ, LINC01558, RPGRIP1, CEACAM5, OR10C1, TNNI3K, MATR3, MMP17, MTMR3, DIAPH2-AS1, HOXA3, SEPTIN4, SCN5A, ARMCX4, RRH, YIPF1, FSTL4, CDC40,
UTP3, DNAH6, LRRC40, SLC4A1AP, TOM1L2, TMEM223, THEMIS2, ASCL3, MYO15A, PLEKHS1, SERPINF1, CDKL5, LONRF3, SPOCK3, UBE2M, ATP5PF, FBXO24, CCDC82, MYBPC3, TMPRSS11D, TRBV10-2, ARHGEF10L, ZNF702P, MMP14, OPN1SW,
PIK3R3, PIEZO1, GRM7, IFNA14, SLC19A4P, REPS1, TMEM40, PKP2, GRIN2B, EEA1, MAFG, RPSA, OR2H2, DLX5, TRAPPC9, FASLG, OR11A1, IDO1, MAP4K3, VAMP5, INPP4B, OPRD1, RAB3D, EDA, APBB2,
GJA9, WHR1, CNOT4, PDZD7, SPEG, ACSM5, PMEL, KLRA1P, NPFFR1, ING1, GRM3, AKAP1, EPM2A, HYAL3, PRPH2, CSDC2, NXPH3, PLA2R1, RPS23, ARHGEF15, KCNQ2, GSK3A, C9ORF38, ABR, JUN,
CEP164, TUBB1, ADAMTS6, GNA14, RNF185, APOL5, GRK1, SERINC1, G3BP1, CCIN, TNFSF14, KLHL25, MYEF2, PRDM16, SLCO1A2, KRTAP5-8, TBX6, SSTR3, ANKRD12, RGSL1, CDH1, OPHN1, PEX5, KLK12, NOS3,
ADGRG1, SH2D4A, RALYL, KCNJ4, VPS11, FZD1, RPL36, GAPDHS, ELAC2, PLEKHB2, EMX1, TMED1, SPMAP2, IHH, ASMTL-AS1, SH3BGR, FOXE3, CYP2A7P1, LOC100131532, CISD1, MTNR1A, SPATA31C2, LOC100505960, P2RX6, KRT37,
LILRA5, ZBTB17, SYN3, BRD7P3, QKI, CCDC33, RAC2, ZSCAN32, APC2, SKIC8, CC2D1A, HRK, NEK9, PPP1R14D, CAPN10, BRWD1, TRPV4, TEX264, DISC1, ZNF280A, KSR1, MAB21L4, PPP2R5A, CTSK, KIF3C,
GOLGA2, SLC5A4, CASP10, VPS53, CORT, EHD4, ZNRD2, RDH5, OMP, CYLC2, CDH10, TOR1B, NDUFAF1, KANK1, TMC7, GIGYF2, DGCR5, TLR8, LMF1, NTSR1, OTOF, LOC647070, NBR1, SLC19A1, AKAP8L,
VASH1, ZC3H7B, ACSL6, LLGL1, MFAP3L, PPBPP2, CCKAR, SCAND2P, USP29, MC2R, CPED1, VPS13B, ZNF484, TIMP2, NTN1, PAFAH1B2, CSF2, EPN2, MZT2A, CAMK2A, COL19A1, NPY6RP, BNIP3, ASTN2, CHIA,
PRKACG, GLA, C22orf31, MYO6, PDGFB, GABPA, HECW1, CBLIF, CYP11B2, RERGL, SAFB, CYP2D6, FNBP1L, ALDOAP2, LRRN2, SNN, HOXD9, ADD1, PRKAG2, ADPGK, ZNF197, ENGASE, G6PC2, TSSK2, HLA-DRB6

Down-regulated or lower (300):
A1CF, AAR2, AARS1, ABCB6, ABCB8, ABCD3, ABHD5, ADRB3, ANGPTL7, APLNR, ARHGAP11A, ARHGAP44, ARHGEF11, ARHGEF40, ARMCX6, ARPC1B, ARSD, ASNSD1, ASPM, ATG7, ATP8B3, ATXN7L1, BAIAP2L2, BARD1, BET1,
BLCAP, BUB1, BZW1, BZW2, C1QL1, CACNA1I, CADM4, CALU, CBARP, CCND3, CCT5, CCT6B, CD3G, CDC25A, CDK4, CDK5R2, CENPF, CENPM, CETN3, CFP, CHD3, CHEK2, CHMP4A, CHRNA1, COLGALT1,
COPS3, COX10, CPLANE1, CPSF6, CRCP, CSN3, CSNK1G1, CSPG5, CTDSP2, CYB561D2, CYP20A1, DDX24, DDX28, DDX42, DLEU2, DNAJB6, DSN1, DTNB, E2F1, EBNA1BP2, EDDM3B, EDEM3, EEF1A2, EIF2D, EIF6,
ELMO2, ENTPD5, ERCC3, ERG28, EXOC3, F2RL2, FAIM, FAM153A, FAM50B, FBXW2, FH, FHIP2B, GINS1, GLP2R, GNA12, GNL3L, GNMT, GNPDA1, GOLGA3, GPN1, GSS, GUCA2B, HADH, HHLA2, HIF3A,
HJURP, HMG20B, HNRNPA3P1, HOOK2, IFNGR2, IL16, IQCE, ITGAE, ITPRID2, KCTD7, KCTD9, KIAA0087, KIF26B, KIF2C, KIR2DS2, KLF5, KLK3, KLRC3, KPNA3, KRT17, KRT35, LATS1, LBR, LCAT, LETMD1,
LIG1, LRP5L, LRRC14, LYRM4, MAPKAPK3, MATN4, MED22, METAP2, MOB1A, MRPS14, MSH3, MSTN, MTERF1, MYCBP, MYH11, NACA2, NAP1L2, NCAPG2, NECTIN1, NEDD8, NEIL3, NELFA, NEURL1, NF2, NHP2,
NKX2-8, NPHP1, NRF1, NSFL1C, NSL1, NUP188, NUP85, OCM2, OLFM1, OS9, PARP4, PAX2, PCNA, PDE10A, PDLIM4, PDS5B, PGAP6, PIGT, PIMREG, PIN4, PKMYT1, PKNOX1, PLA2G4A, PLCH1, PML,
PNKP, POLE, POLE2, POLR2D, POLR2I, POLR3F, PPEF1, PPIP5K2, PPM1F, PPP4R4, PREX2, PRRG2, PRSS21, PSMG1, PTCD1, PTGES3, PTPN1, PUS3, PYCR3, PYGO1, RAB1B, RAB3B, RABGAP1, RAD54B, RAD9A,
RAE1, RAI2, RALGPS2, RAPSN, RASSF4, RBM7, RBM8A, RBMS1, RC3H2, RCL1, RECQL5, REEP5, RFC4, RNF146, ROR2, RPA1, RPL21, RPL39, RPN1, RPS3, RPS6, SCML2, SCRN1, SDHB, SIRT6,
SLC15A1, SLC18A1, SLC22A5, SLC29A2, SLC35B1, SLC5A6, SLC66A2, SLC9A5, SMG5, SMG7, SNAPC2, SNRNP27, SNRPD1, SNTB2, SNX1, SORBS3, SPAG5, SPINT3, SPRED2, SPTAN1, SRM, SRR, SRRM1, SSTR1, STAP1,
STK16, STRN4, STX17, STXBP2, SUMO2, SVIL, SYNPO2L, TAB2, TACR1, TAF13, TAF4, TBC1D17, TBR1, TBX19, TCEAL4, THNSL1, THTPA, TIMELESS, TIMM8A, TMEM185B, TMEM8B, TNFRSF21, TOP3A, TRAF6, TRAIP,
TRGV5, TRIM14, TRIM66, TRMT61B, TSKS, TTLL4, TTTY2, UBA3, UBR7, UNC93A, WDR4, WEE1, ZBTB14, ZCCHC10, ZDHHC3, ZFTA, ZNF12, ZNF221, ZNF226, ZNF287, ZNF302, ZNF362, ZNF442, ZNF471, ZNF813
